# CL-218872

Organism: Homo sapiens
Source: Enrichr library LINCS L1000 Chem Pert Consensus Sigs
Set type: genes differentially expressed after treatment with a drug or compound
Resource: https://maayanlab.cloud/sigcom-lincs/#/Download

Up-regulated or higher (244):
DLST, B3GALNT1, IFRD2, CXCL2, CXCL12, NAP1L2, MARCKS, HEY1, GAS1, IQGAP2, TM4SF1, TF, ANK2, PUF60, NUDT21, UBE2G2, CLEC4A, CTSS, DCLRE1C, SKAP2, LPL, INHBA, PLEKHB1, RSAD2, NRIP3,
SRPX2, MSH2, PKIA, SELL, EPCAM, HMOX1, TYRP1, DSP, SORBS1, TREM1, PIK3R1, ZNF573, ADAM10, S100B, G0S2, FAR2, SERPINA1, HOPX, MOAP1, SPRY2, COL10A1, SPARCL1, ACYP2, AQP9, RNF167,
NR1D2, ANGPT1, CDH1, SMARCA2, ADH1B, MYB, ESRP1, ZNF721, FABP5, UGT2B28, SLC16A6, CNIH3, KIF3A, HLA-DQA1, TMEM38B, SATB2, PLP1, GOLIM4, MMP12, DIAPH2, PERP, ARL6IP1, GGH, IARS2, HPRT1,
AKIRIN1, CLMN, SARAF, ABAT, VAV3, ENPP1, SLC1A1, RRP12, BAALC, PPM1H, APOA2, ALDH18A1, CCL18, TNFAIP6, GLUL, LYZ, GCA, PGK1, PPIF, ROCK2, COL5A2, NR2F1, COQ8A, FAIM, RASA4,
CCNB1, TFDP1, EIF2S3, CD52, TSPAN8, CHI3L2, MGAT4A, FOXC1, ITGA6, ADD3, SPP1, SLC5A6, AHSG, ALDH5A1, PFKL, AK4, PNMA8A, NEBL, TUBB2B, SOD2, CD302, FGF1, FKBP14, FABP7, RPP40,
UNG, GTF2H3, UCHL1, LY75, GLDC, OXA1L, KLF5, GK, SPARC, TFDP2, LCP1, ACTA2, HSP90AA1, TFRC, PSMD10, GHR, GFAP, PPID, METRN, XPO1, CBR3, PTDSS1, TXNIP, TMEM47, NGRN,
MPC1, SKP1, NIP7, NRCAM, FBXO11, SLC38A2, B4GALT6, GPM6B, ANKRD46, ASPN, TMEM50B, BHLHE41, SERPIND1, GLUD2, NRN1, MICAL2, MAP1LC3B, CLDN8, SCD, PEG3, TIMM22, IKZF1, URI1, KCNAB2, IL17RB,
PIP, RBP4, HTRA1, ACAT2, PLEK, CCNA2, SRPX, ODC1, DRC9, ATP8B1, ASPH, LTF, HSPA8, TNS3, PTX3, MAGT1, STEAP1, MAP7, SH3BGR, EAPP, EIF5A, CXADR, EDNRA, UGP2, NPIPB3,
HLA-DRA, CHI3L1, B4GALT4, PDCD4, CXCL8, CEACAM5, NAP1L1, PAH, RARRES1, SORL1, CCN3, PMP2, EPYC, APBB2, TOMM20, BCL2A1, HOXA5, FERMT1, FAM107A, POSTN, ANG, ASCL1, TUBB2A, MCAM, ITGB1BP1,
SFRP4, MARCO, PCYOX1, ADAT1, PROM1, SIRT5, SLC27A2, OXR1, CCNF, RSL1D1, CHMP1B, GPD2, RAC2, SELENOP, RMND1, MCF2L, RASGRP3, SCAMP1, DHRS2

Down-regulated or lower (248):
MAPKAPK2 PRSS8 TBC1D9 PGGHG ACADVL SDC4 CKB TIMP1 S100A8 JMJD6 DEFA5 NR4A1 GTF3C1 MED13 PLXNB2 ZNF185 ITPR3 TRIB2 PCOLCE IKBKE PPIC CREB3L2 KANK2 ACTG2 SOCS2
TNF IGFBP6 MXRA7 TNFRSF21 CAV1 TCTA LPAR6 SSX1 PIH1D1 ARHGEF10 LGALS3BP ANAPC2 EMP3 HDAC6 EPHA2 IFITM2 THSD7A PI3 ELK3 SMURF1 S100A9 EDN3 CAV2 HMG20B TGM1
CA12 DHRS7 PRF1 MAGEA3 FUCA1 TRIP6 MAPK13 KDM5D PTGS2 EGFR SPRR2B IGHMBP2 VEGFA SMTN ZNF395 HLA-C FZD2 CNN1 PANK2 PDLIM7 CCN1 PXDN BAG3 SRC RBPMS
RTN2 SCAND1 DUSP5 PXN PFKM GSTP1 OSBPL10 STK39 NME3 EZR ALDH1A3 PMM2 AMOTL2 TGFB1I1 FHL1 LPCAT1 NKG7 GDF15 DNM1 STX3 HELZ RTL8A CDA MYLK SMAD7
CCNL2 CORO1B CD40 PSG5 JUND S100A11 PRKCA ATP13A1 IL11RA GTSE1 DES CDC42EP3 DEFB1 HLA-F EHD2 SFRP1 DBN1 GEM GABBR1 FHL2 MEIS2 DHRS3 NACC2 DLG5 COL6A2
TGM2 LAMA5 TSPAN14 HIP1R CD55 MLPH FASN CENPE ADAM19 SPON2 ZBED2 DHRS1 ZFP36L1 HSPB8 CDK19 HLA-G CLIC3 F3 S100A4 SCD5 SLC7A5 LST1 LPAR2 SEZ6L2 KCNK3
MICU2 WEE1 HSPB1 MAGEA6 PLCB3 GIMAP4 HLA-DOB AMIGO2 TNFSF10 ADCY9 NPY BTG2 ARID1A PLAAT4 ENAH EPHB2 CNN3 IFITM3 MICALL1 EFEMP1 NELL2 PIEZO1 FBLN1 KAZN LIPG
CBS MTUS1 INTS3 TES BASP1 RHOBTB3 HTR3A SEC14L1 CAPN2 EDEM1 CD320 GBP1 CPB1 WFDC2 CRABP2 PDZK1IP1 IER2 GULP1 SPOCK1 SASH1 TIPARP RND3 REXO2 RXRA TYMP
RCBTB2 CASP10 RRBP1 EGR1 DPYD NXN HOXA11 CGA DEFB4A SLC4A2 GPRC5A PRKCH LTB GRAMD2B TRRAP GOLGA8A MET FAM193B TBL1X MEX3D FSD1 HSPB6 IFITM1 TRIP10 DAXX
P3H2 SLPI TCF7L1 ZC3H12A ARG2 MT1E NISCH SIN3B CDC20 ACTC1 SLC25A24 SERPINB9 MYOF RPS4Y1 TPBG SMCO4 ABHD4 MTCL1 PCNA PALM NUCB1 RAB13 CAPN10
